BD-29-IQ20_1uM
Homo sapiens, Harmonizome dataset NIBR DRUG-seq U2OS MoA Box Gene Expression Profiles

Dose=1uM, Tyrphostin AG 555, CDK2 Inhibitors;Tyrosine Kinase Inhibitors targeting CDK2 (Novartis, 5328770)

Link: https://pubchem.ncbi.nlm.nih.gov/compound/5328770
Set type: drug perturbation
Association: gene-drug perturbation associations by differential expression of gene following drug perturbation
Measurement: gene expression by RNA-seq

Increased expression (4):
CDC20, PPDPF, PGP, MYL2

Decreased expression (11):
- FIP1L1 (factor interacting with PAPOLA and CPSF1)
- WDR59 (WD repeat domain 59)
- FRYL (FRY like transcription coactivator)
- SMIM8 (small integral membrane protein 8)
- COPA (coat protein complex I subunit alpha)
- TPM1 (tropomyosin 1)
- HDAC1 (histone deacetylase 1)
- SEC22B (SEC22 homolog B, vesicle trafficking protein)
- CDYL (chromodomain Y like)
- UBE2E3 (ubiquitin conjugating enzyme E2 E3)
- ANKRD17 (ankyrin repeat domain 17)
